CPC006 HA1E 24H-BRD-K12184916-0.63
Homo sapiens, Enrichr library LINCS L1000 Chem Pert

Set type: genes differentially expressed after treatment with a drug or compound
Resource: https://clue.io/

Up-regulated or higher (119):
FN1, FASTKD2, COMMD4, GRIN2A, WASHC3, TNFRSF21, CD52, RIT1, TCF12, PDX1, AMHR2, TBC1D1, RPL37, CYCS, CCT8, TAF6, TANC2, ATP5PO, AGTPBP1, CA4, EXD3, PLPBP, RTL8C, USP7, OSBPL3,
MAPRE3, DSTNP2, CACNB2, SPICE1, CHRNG, IQCK, NTRK3, GREM2, ARF6, NUBP2, CD47, APOE, LILRA5, BHLHE40, CNMD, ADGRG1, AMACR, DGAT1, ATF2, AP1S1, PTPRO, PIP, CCL17, FEM1B, FUS,
LOC100508797, CDC25C, CLN8, BRCA2, HUS1, FRS2, TRAP1, PWP1, CYLD, NR0B2, NSUN5, LAMA2, FOSL1, CDH3, ALG12, ELP4, GTPBP1, GET3, HSPB7, CASP6, TCF20, HACD3, CTF1, ADIPOR2, CA14,
DCAF6, CLASP2, TALDO1, ATXN7L1, PEX5L, MLEC, ASCL3, NPAS2, KLHL26, ACTG1, EDA, GP2, IFNGR1, KCNK15, BTD, RHO, CXCR5, SYNRG, ALDH1A3, ATXN2L, TACC2, MISP, PPFIBP2, VEGFB, BHMT2,
CYP3A4, ACTL7A, HDAC6, IFT74, FAM182B, PRDM5, PPIA, PRR14, URI1, CAPN10, APOF, PTGES, INPP5D, STK10, SIGLEC8, HNRNPD, TMEM177, INHBE, NR0B1

Down-regulated or lower (153):
VCAN, DTX3, AKTIP, COPZ2, PGAP4, GRK3, CCHCR1, FDFT1, APOL5, BATF, ASRGL1, NUP133, ATP2B4, HNRNPH2, COX5A, DOK4, ALDOB, HCG4, CROCC, ARL4C, PIERCE1, PRB1, FBXL12, ANXA11, CLDN7,
NOP14-AS1, DAG1, H4C4, APOE, CLSTN1, ANKRD36BP2, CCNC, C1orf56, EDDM3B, EPOR, HROB, C6orf47, CNIH1, THAP11, SLC2A6, ARHGAP29, MNAT1, RSRP1, CALM1, DFFB, MSH6, ALDH3B1, NAXD, CHN2, DPY19L2P2,
ACKR4, APC, CAT, DRAM1, ADRA1A, CDKN2D, CLEC4M, TIMELESS, DNPH1, FLAD1, PPP1R14B, EVA1B, AQP1, EPAS1, BRAP, ADSL, POLD4, HLA-B, FOXA2, FAT1, ADH5, HMBS, APC2, STIMATE, IGLV2-23,
ENTPD1, CRYZL1, CBFA2T2, AMZ2, KNOP1, GCNT3, FICD, CA12, ZBED8, KLHDC2, BTC, CPS1-IT1, CST5, ME2, AP3D1, ADCY2, TAFAZZIN, EXT2, AKT1, ELAVL4, NOTCH1, GAPDH, ASB8, HK3, CPS1,
AJAP1, RETREG2, COLGALT2, ASF1A, DKC1, DCK, ESS2, NKAPD1, ADISSP, GRID2, CACNB1, FLJ42627, GINS1, ERAL1, ADAM3A, BUB1, CNTN1, EXOC6B, ERMP1, BZW1, GRN, EPS8L2, EIF2B2, CDKL1, ITGA4,
FMO2, BARX2, ERBIN, ARPC4, OXCT1, FIRRM, HFE, ETV6, ADH1B, CIB2, APOOL, HADHA, B4GALT4, IGFBP1, TIGAR, MAPKBP1, FBXL5, COL8A2, DUSP4, TENT4A, ETS2, ARHGAP28, DEPDC5, ZNF10, CNOT8,
YJU2, CFLAR, EXOC2
